Organism: Homo sapiens
Source: Enrichr library LINCS L1000 Chem Pert
Set type: genes differentially expressed after treatment with a drug or compound
Resource: https://clue.io/

Up-regulated or higher (137):
- AASS (aminoadipate-semialdehyde synthase)
- ACAA2 (acetyl-CoA acyltransferase 2)
- ACADL (acyl-CoA dehydrogenase long chain)
- ACAT2 (acetyl-CoA acetyltransferase 2)
- ADCYAP1 (adenylate cyclase activating polypeptide 1)
- ADH5 (alcohol dehydrogenase 5 (class III), chi polypeptide)
- ADRA1A (adrenoceptor alpha 1A)
- AGO2 (argonaute RISC catalytic component 2)
- AKAP9 (A-kinase anchoring protein 9)
- AKR1C2 (aldo-keto reductase family 1 member C2)
- AKR1C3 (aldo-keto reductase family 1 member C3)
- AKR7A2 (aldo-keto reductase family 7 member A2)
- ALAD (aminolevulinate dehydratase)
- ALAS1 (5'-aminolevulinate synthase 1)
- ALDH3A1 (aldehyde dehydrogenase 3 family member A1)
- ALDOB (aldolase, fructose-bisphosphate B)
- AMDHD2 (amidohydrolase domain containing 2)
- ANGEL2 (angel homolog 2)
- ANK1 (ankyrin 1)
- ANKRA2 (ankyrin repeat family A member 2)
- ANP32A (acidic nuclear phosphoprotein 32 family member A)
- APOE (apolipoprotein E)
- ARF3 (ARF GTPase 3)
- ARL4C (ARF like GTPase 4C)
- ASCC3 (activating signal cointegrator 1 complex subunit 3)
- ATG10 (autophagy related 10)
- ATP5MJ (ATP synthase membrane subunit j)
- ATP6V0E1 (ATPase H+ transporting V0 subunit e1)
- ATXN2L (ataxin 2 like)
- AURKA (aurora kinase A)
- AVP (arginine vasopressin)
- B9D2 (B9 domain containing 2)
- BMP15 (bone morphogenetic protein 15)
- C11orf71 (chromosome 11 open reading frame 71)
- CACNA1D (calcium voltage-gated channel subunit alpha1 D)
- CACNA1I (calcium voltage-gated channel subunit alpha1 I)
- CACNB2 (calcium voltage-gated channel auxiliary subunit beta 2)
- CALCRL (calcitonin receptor like receptor)
- CALU (calumenin)
- CAPN10 (calpain 10)
- CCDC59 (coiled-coil domain containing 59)
- CCKBR (cholecystokinin B receptor)
- CCNA1 (cyclin A1)
- CCT6A (chaperonin containing TCP1 subunit 6A)
- CD8B (CD8 subunit beta)
- CDV3 (CDV3 homolog)
- CEP85 (centrosomal protein 85)
- CFH (complement factor H)
- CHIT1 (chitinase 1)
- CHMP6 (charged multivesicular body protein 6)
- CLCNKB (chloride voltage-gated channel Kb)
- CLEC16A (C-type lectin domain containing 16A)
- COL1A1 (collagen type I alpha 1 chain)
- CPNE6 (copine 6)
- CRH (corticotropin releasing hormone)
- CTAGE11P (CTAGE family member 11, pseudogene)
- CTNNA1 (catenin alpha 1)
- DCTD (dCMP deaminase)
- DDX52 (DExD-box helicase 52)
- DERA (deoxyribose-phosphate aldolase)
- DHRS12 (dehydrogenase/reductase 12)
- DICER1 (dicer 1, ribonuclease III)
- DMTN (dematin actin binding protein)
- DNAH6 (dynein axonemal heavy chain 6)
- DNMT3L (DNA methyltransferase 3 like)
- DST (dystonin)
- EDDM3B (epididymal protein 3B)
- EDEM2 (ER degradation enhancing alpha-mannosidase like protein 2)
- EIF2D (eukaryotic translation initiation factor 2D)
- EPB41L1 (erythrocyte membrane protein band 4.1 like 1)
- EPHA3 (EPH receptor A3)
- ETF1 (eukaryotic translation termination factor 1)
- EXOG (exo/endonuclease G)
- FAS (Fas cell surface death receptor)
- FKBP3 (FKBP prolyl isomerase 3)
- FNDC4 (fibronectin type III domain containing 4)
- FOXC2 (forkhead box C2)
- FOXO4 (forkhead box O4)
- FRS2 (fibroblast growth factor receptor substrate 2)
- GADD45A (growth arrest and DNA damage inducible alpha)
- GDF10 (growth differentiation factor 10)
- GHR (growth hormone receptor)
- GNAI3 (G protein subunit alpha i3)
- GOLGB1 (golgin B1)
- GRIK5 (glutamate ionotropic receptor kainate type subunit 5)
- GRTP1 (growth hormone regulated TBC protein 1)
- GTF2E2 (general transcription factor IIE subunit 2)
- GTF2H2B (general transcription factor IIH subunit 2B (pseudogene))
- HEMK1 (HemK methyltransferase 1, mitochondrial release factors N(5)-glutamine)
- HES1 (hes family bHLH transcription factor 1)
- HIGD1B (HIG1 hypoxia inducible domain family member 1B)
- HNF4G (hepatocyte nuclear factor 4 gamma)
- HOXB8 (homeobox B8)
- HSPH1 (heat shock protein family H (Hsp110) member 1)
- IL16 (interleukin 16)
- ITGB3 (integrin subunit beta 3)
- KAT7 (lysine acetyltransferase 7)
- KHDRBS3 (KH RNA binding domain containing, signal transduction associated 3)
- LAMB4 (laminin subunit beta 4)
- LAP3 (leucine aminopeptidase 3)
- LGALS4 (galectin 4)
- LSM14A (LSM14A mRNA processing body assembly factor)
- MAP3K4 (mitogen-activated protein kinase kinase kinase 4)
- MARS1 (methionyl-tRNA synthetase 1)
- MELK (maternal embryonic leucine zipper kinase)
- NFATC3 (nuclear factor of activated T cells 3)
- NOTCH1 (notch receptor 1)
- NPAS1 (neuronal PAS domain protein 1)
- PAGR1 (PAXIP1 associated glutamate rich protein 1)
- PLPBP (pyridoxal phosphate binding protein)
- PNP (purine nucleoside phosphorylase)
- PPP1CC (protein phosphatase 1 catalytic subunit gamma)
- PRCP (prolylcarboxypeptidase)
- PRKCQ (protein kinase C theta)
- PRPH (peripherin)
- PRY (PTPN13 like Y-linked)
- PTK2B (protein tyrosine kinase 2 beta)
- PTPRF (protein tyrosine phosphatase receptor type F)
- RAB3GAP2 (RAB3 GTPase activating non-catalytic protein subunit 2)
- RFC5 (replication factor C subunit 5)
- RHOV (ras homolog family member V)
- SLC17A7 (solute carrier family 17 member 7)
- SLC2A6 (solute carrier family 2 member 6)
- SLC5A6 (solute carrier family 5 member 6)
- SPAG7 (sperm associated antigen 7)
- SYTL2 (synaptotagmin like 2)
- TAF7L (TATA-box binding protein associated factor 7 like)
- TLR5 (toll like receptor 5)
- TMEM97 (transmembrane protein 97)
- TMT1A (thiol methyltransferase 1A)
- WASHC3 (WASH complex subunit 3)
- WWC2 (WW and C2 domain containing 2)
- ZNF586 (zinc finger protein 586)
- ZNF821 (zinc finger protein 821)
- ZNF83 (zinc finger protein 83)
- ZNF862 (zinc finger protein 862)
- ZNF91 (zinc finger protein 91)

Down-regulated or lower (170):
ACSBG1, ACSL5, ACTB, ADGRE5, ADRB2, AGPAT5, AGRN, AJAP1, AKAP9, AKR1C1, AKR7A3, AKT1, AMD1, ANXA2P3, APAF1, APOC4, APPBP2, ARB2A, ARHGEF12, ARL4A, ARL4C, ARMH3, ASB1, ASGR1, ASGR2,
ATP2A3, ATP9A, AURKA, B3GALT1, BABAM2, BAD, BAZ2A, BCS1L, BICD2, BLCAP, BLK, BLOC1S1, BTN3A1, C2CD2, CALML3, CALU, CALY, CAMK2G, CBX4, CBX8, CD24, CD47, CD84, CDC16, CDC42,
CDKL5, CENPA, CES3, CFLAR, CLIC3, CLINT1, CLTB, CNPY2, COL4A6, COL5A1, COLQ, CPNE1, CROCC, CTSD, CXCR1, CYP1A1, CYP2A7P1, DAXX, DBN1, DCAF7, DCAKD, DDX43, DEGS1, DIAPH1, DKFZP434A062,
DNAJC6, DOK2, DUSP3, DUSP4, EED, EFCAB14, EIF1, EIF3G, ELAVL2, ELMO1, EPRS1, FAM184A, FBLN2, FBXO11, FBXW4P1, FERMT2, FGF18, FGFR2, FUBP1, GABPA, GABRR2, GAR1, GFI1B, GLOD4, GNAS,
GPR161, GPR25, GTF2A1, GUCY1A2, GYS1, H2AZ2, HDLBP, HILPDA, HLA-DMA, HNRNPL, HR44, HSD17B12, HUNK, IL6, INF2, ING1, INTS3, ITIH4, KARS1, KCNJ13, KCNJ14, KNG1, LILRB3, LINC01565, LSR,
LYRM1, ME2, MNAT1, MOG, MYBL2, MYL9, NIBAN1, NOSIP, NRCAM, NUP210, NUS1P3, OXA1L, OXCT1, P2RY13, PAFAH1B1, PCLAF, PCM1, PIGK, PKLR, PLEKHH3, PPP1R13B, PRKACA, PSME2, RECK, RPN1,
RRP12, SEC61A2, SHB, SLC25A46, SMNDC1, SNTB2, SPTAN1, STAT5B, STC1, STXBP1, TATDN2, THAP11, TIMM17B, TRAPPC6A, TUBB6, UBE2L6, UBE3B, ULK2, YRDC, ZC2HC1C

Gene list: CPC002 VCAP 24H-thm-i-94-10.0
